# AC-74-UR36_1uM

Organism: Homo sapiens
Source: Harmonizome dataset NIBR DRUG-seq U2OS MoA Box Gene Expression Profiles
Set type: drug perturbation
Association: gene-drug perturbation associations by differential expression of gene following drug perturbation
Measurement: gene expression by RNA-seq

Dose=1uM, Apixaban, Known FactorXa inhibitor targeting F10 (Novartis, 10182969)

Increased expression (1):
TIMM8B

Decreased expression (1):
HLA-B

Link: https://pubchem.ncbi.nlm.nih.gov/compound/10182969
